Set: CLK3 knockdown 96h A375
Species: Homo sapiens
Database: Enrichr library L1000 Kinase and GPCR Perturbations
Set type: genes differentially expressed after knockdown, knockout, mutation or overexpression of the named gene
Resource: https://clue.io/

Up-regulated or higher (300):
ACOT11, ACVR1B, ADCY9, ADCYAP1R1, ADGRL1, AGPAT4, AKAP5, AKIRIN2-AS1, ALX3, ANKMY1, ANKRD2, ANKS1B, APC2, ARHGEF12, ARHGEF4, ARHGEF5, ARL4D, ASMT, ATF7, ATP1B4, AVPR1A, BARX1, BPESC1, BTRC, BUD31,
C13ORF41, C5AR2, CABP2, CACNA1B, CACNA1C, CACNA1E, CARS1, CCDC25, CD2BP2, CELF3, CEP41, CFAP410, CHRNA1, CHRNA10, CNGB1, CNPY4, CORT, CPLX2, CRB1, CRIP1, CRX, CRYGA, CRYGC, CSF2, CSH1,
CSH2, CSHL1, CYP2U1, DCAF8, DCLK2, DGKB, DHRS7, DLX4, DNAJC28, DPF2, DPY19L1P1, DRC11, DRD1, DUSP21, ECE2, ELL, EMX1, ENTPD7, ENTREP2, EPO, ERC1, ETV2, ETV3, FABP2, FBXL18,
FGF23, FGF5, FLJ11292, FLJ13224, FNDC8, FOXC2, FRMPD4, FYN, FZD9, GAB1, GABRG3, GAD2, GCM1, GCN1, GOLGA8G, GPR135, GPR39, GPR6, GRIN1, GRM3, GRM5, GTF2F1, GTF3C1, GTPBP1, H1-1,
H2AC15, H2BC13, H2BC3, H3C11, H4C2, HCN2, HGC6.3, HNF4G, HOXD9, HR, HRH3, HTR2C, HUNK, ICAM5, ID2B, IGF1R, IGLV6-57, IGSF9B, IL1B, IL22, IL36R, IL5RA, INO80B, INSRR, IQCK,
IQSEC2, KCNJ9, KCTD17, KDM5B, KDM8, KHDRBS2, KIF17, KIR2DS4, KLF17P1, KLHL18, KPLCE, KRT3, KRTAP1-1, LAMA1, LAMB4, LARGE1, LATS1, LHB, LIM2, LIN37, LINC00474, LINC01963, LINC02249, LMF1, LMX1B,
LOC100130354, LOC100130741, LOC100507164, LOC220077, LOC399904, LOC51145, LOC79999, LRIT1, LRRN2, LUZP1, MADD, MAGEA8, MAN1A2, MAP2K7, MAPK11, MAPK4, MAPK8IP2, MAPRE3, MED27, MGAT5, MIER2, MLL4, MNX1, MR1, MTMR8,
MTSS2, MTUS2, MYCNOS, MYH15, NAGLU, NAT8B, NBR2, NCLN, NEU2, NEURL1, NEUROG3, NIPAL3, NOS2, NPHP1, NPHS1, NPY6RP, NR5A1, NXF3, OPRD1, OR11A1, OR2H2, OR7E19P, OTOF, OTUB1, P2RX3,
PACRG, PAX8, PCDHGA11, PCDHGB5, PEX16, PIAS4, PIN1P1, PITX3, PIWIL1, PKDREJ, PLA2R1, PLXNA3, POLD4, PPARD, PPP1R7, PRDM13, PRKAA2, PRKCG, PRKG2, PRR14L, PSD, PTGDR2, PTPN1, RAB6B, RANBP3,
RAP1GAP, RAPGEF3, RASGRP2, RBM6, RBMXL2, RCE1, RFX3, RIN1, RNF25, RNF41, ROM1, RPL23AP53, RPL9, RPLP2, RPS13, RPS19, RRN3P1, S100A6, SAMD14, SCUBE3, SDK2, SEMA3D, SERGEF, SGCD, SHANK1,
SIK2, SIX5, SLC24A1, SLC49A3, SLC4A5, SPAG7, SSH3, SSTR3, SYN3, SYT5, TACR1, TAOK2, TAS2R14, TBC1D1, TBKBP1, TBX1, TBX6, TCL6, TECTA, TEX11, THRA, TLE4, TP53TG5, TP73, TRIM15,
TRPC3, TRPV5, TSSC4, TUT1, UBXN1, ULBP1, UNC13A, UNC93A, VENTXP1, VIM, VN1R1, VRTN, WHR1, WSCD2, ZBTB33, ZBTB7A, ZFHX2, ZFPL1, ZNF132, ZNF212, ZNF345, ZNF384, ZNF430, ZSCAN2, ZXDB

Down-regulated or lower (300):
SHMT1, CRHR1, KHDRBS1, GOLGA2P5, RPS18, SLC19A1, ITGB1, PKN2, TAT, RPLP0, RDH8, VPS54, PYCR3, TBK1, SLC45A2, PHKA2, ASTE1, IFT25, KCNA2, NEUROD4, ECH1, CDK2, GLRA1, PJA2, IFNA2,
NSL1, SLC66A3, PPIA, HTR1D, MMP27, XPNPEP3, PIK3R4, DAB1, TPGS2, NUP88, SMO, ELK4, ADCY10, PGRMC1, KRT84, RNASEH2B, RMI1, NUP205, PSD4, ERCC4, ACAP2, IGHG1, SEC22A, FNDC3A, DRD3,
YY2, NUP54, ZSWIM1, FCGR1A, DDX28, GPLD1, MFAP3, SYNGR1, MOS, TUBB6, KLHL36, EIF1AX, PCDHA2, STAG2, CHD9, LINS1, UBP1, FOXE3, COMMD10, RPL41, GRIK1, RHPN1-AS1, ST8SIA2, PLCB2, MFN1,
SLC5A4, PRKAG2, AKAP7, ZNF197, YWHAH-AS1, CLCN6, OR2J3, L2HGDH, PCDHGA9, ZFX, ARR3, CTNNA3, NFRKB, PTCD2, TAF4, GVINP1, RAD17, QKI, HAAO, SCN7A, HS3ST3B1, SLC25A4, KIT, TMEM70, SMC2,
ASAH1, PAXBP1, PSMC3IP, BRD8, HGH1, PCDHB1, NPY2R, TXK, RPA1, CHD1, JPT2, DHX29, PVT1, EEF1E1, MAGOH2P, WAS, MON2, MBNL1, YY1, ETNK2, LRAT, MTNR1B, USH2A, GMEB1, ADAM5,
LBR, TRMT61B, IPO9, TRAP1, MBTPS2, KSR1, ADAM22, SIRT1, DCLRE1B, PIGO, LOC730227, ZNF493, ADAMTS20, RNF185, KRT38, ATG2B, SLC8A1, ZNF143, OCEL1, VAPB, SPATA1, HDAC6, ZNF208, MUC8, PHEX,
MRPL12, STX17, XPO1, C16orf95, GRK6, NRDC, PDK3, TOP3B, OR1G1, YTHDC2, NPRL3, AMELY, BTG4, GNPDA1, RAD54B, SF3B1, EPHA5, CRHR2, STAMBPL1, HFE, SUPT20H, PIK3R5, KIR2DL1, IFNA6, DYRK1A,
RUNX2, SEC31B, MCM3AP-AS1, TCP10L, NCR1, BCL2L13, CNTN5, FRMD8, PREX2, CD101, OR12D3, IFNA7, LCMT2, COQ8B, XYLB, CD4, CCHCR1, CSN1S1, TBC1D2B, H3C6, PDE12, CGGBP1, HMGB1, ACHE, CHRD,
MAP3K14, SLC5A5, GFRA3, FAH, NCKIPSD, MORC3, KPTN, DCC, KEL, F2RL3, IFNA21, AFG2B, RPS14, BUB1, CYP7B1, MUSK, ZNF710, ZCCHC4, CA14, SNX4, CLASP2, ORC6, HELZ, VWA8, RPS10,
ADH5, LPAL2, CD80, TOPBP1, GPR50, SCLY, SKIC3, CHRNA6, KIR2DS3, TAPT1, ANGPT4, TBL1Y, PHAF1, PAX7, TUB, THAP9, PIAS1, IL1RAPL2, KCNAB2, MSL3, KYAT1, PDS5B, OPRM1, ZBTB25, FSTL4,
SPDL1, SLC9A8, SEC22B, EEF1A1, ZNF205-AS1, HECW1, CYP2C19, GSTCD, MATR3, CPNE3, SCAND2P, TNNI3K, RBMY2FP, DOK3, SLC25A46, SCCPDH, ABCC8, RPS24, CREBBP, CPSF6, RANBP10, APBA1, NRL, GALR1, LRRC75B,
TRMU, MIIP, DCAF17, HR44, MCHR1, HCN4, ANGEL2, RPL32, GIN1, SKP1, SEC31A, PAX3, PPARA, MAT1A, FOXN1, CYP3A43, CABP5, SRR, SPAST, PTPRJ, OR52A1, TRMT9B, USP33, MAST1, PPIP5K2
